Organism: Homo sapiens
Source: BioGRID ORCS
Library: Avana (CRISPRn, knockout, Cas9)
Format: Pool, negative selection
Genes scored: 17670
Analysis: CERES
Hit criterion: Score.2 (FDR) < 0.05
Study: Meyers RM (2017), PMID 29083409

Hits (2239):
POLR2L, CHAF1B, RAN, EEF2, MYC, RRM2, WEE1, TXNL4A, RPL12, AIRIM, FAU, FARSB, PSMA3, NIP7, ATP1A1, BUB3, HAUS1, YRDC, DNAJC9, PCNA, POLR1C, POLR2J, LSM2, RPL37, RPS20,
LUC7L3, SNRPB, CDC16, TAMM41, RFC3, RACK1, DPAGT1, POP5, PFDN2, THAP1, RPS11, CDC123, TRMT112, RPP40, ATP6V0C, POLR2I, SRBD1, TBC1D3C, PSMA6, MARS2, SF3B5, UTP4, PSMB3, SNRNP200, RPP21,
PSMD7, KIF11, CCT4, ESPL1, RNPC3, MED11, SRSF2, GINS2, WDR43, LONP1, RUVBL1, DBR1, DDB1, MED30, EIF2S1, RRM1, SARS1, RPL23, CDCA8, SNRPD1, YARS2, CCND1, BUD31, DONSON, SF3B4,
SNAPC1, WDR82, PRPF19, COPB1, CHMP6, FBL, DDX56, RPS9, CDK7, RPL4, COPS6, SS18L2, VPS25, KPNB1, PLK1, POLE2, POLR3A, DAD1, EXOSC8, POLR3K, XRCC6, SNRPA1, MASTL, CCT3, DYNLRB1,
YARS1, POLR3H, CFAP298, PPWD1, DDX49, RUVBL2, SBDS, NELFB, PGD, SUPT6H, CDC45, RPS13, EIF3B, POLR2B, GEMIN5, ELOB, ATP6V1F, SF3A1, NCAPG, RPL9, SYS1, CENPW, AARS1, SNRPE, CDK1,
CRCP, RAD21, ALG2, SRSF7, RPA2, HNRNPK, MMS22L, PSMA2, PSMA1, RPL11, ANKLE2, NUS1, VMA22, PMPCB, CHEK1, SF1, ATP6V1B2, GUK1, MRPL57, RPLP0, PSMB5, TOMM40, DUT, RSL24D1, TIMELESS,
LETM1, MDN1, DTYMK, SNAPC5, SOD1, SFPQ, CDC5L, NARS1, RPL18, ZMAT2, PAFAH1B1, NOL10, GINS1, VCP, URB1, EIF2B3, RPS29, PSMB4, CDC20, PSMG4, RBM39, RPS19, U2AF2, NCAPD3, ADSL,
RBM25, CPSF4, CDC27, NCBP2, PCF11, CHMP4B, SMU1, RFC2, YKT6, UTP15, BRF2, TOP2A, PSMB6, DTL, EIF4A1, ZPR1, POLR2D, KTI12, H3C15, ZNHIT2, SAE1, TRRAP, GPN1, PELP1, SPC24,
SF3A2, DHX37, PAK1IP1, ATP6V0B, RPS8, COPS5, TRIAP1, OSGEP, EIF3E, PHF5A, WDR7, CRKL, MTREX, PAXBP1, EXOSC6, MARS1, RPL10A, MRPS23, PCBP1, RPAIN, PSMD14, COPG1, DHPS, BIRC5, SCAP,
RMP64, POLD3, INTS3, WDR18, MCM7, CENPA, EIF3G, ELP1, COPB2, SRSF3, TCP1, EIF3A, SF3B1, ISCA2, TARS1, NUP43, NEDD1, RPS6, RPL24, PPP1R8, ERH, PRPF38B, MCM5, PRPF31, INTS11,
SRSF11, TAF1C, CDC7, NUDT21, NFS1, UBE2M, RPS16, ARMC7, SUPT5H, TINF2, HSPE1, PRELID1, PCBP2, PDCD11, MRPL10, MAD2L2, PWP2, COPA, ROMO1, POLR2A, TOMM22, SF3B3, RPL8, CPSF1, NOP58,
SSU72, RPL7A, RBM22, PHB1, GAPDH, SRFBP1, LRR1, CDC23, ATP6V1A, IBA57, RPE, MRPL21, DPH3, UQCRFS1, PRPF8, CLNS1A, DDX41, INTS9, RPS24, PELO, SHQ1, SNAPC3, TBC1D3H, CINP, RPL19,
AFG2B, SF3A3, GPN2, POLR1A, HSPA9, MED8, PPP2R1A, RPLP2, PRMT5, UBR4, MIS18A, DNM2, SNRPD2, TSR1, WDR1, COA7, GPN3, ELP5, TUBGCP2, CDAN1, RBM8A, WDR75, TBCB, MTBP, NOP16,
GTF3A, CNOT3, XAB2, EIF6, RPL14, MED1, HSD17B12, PSMD3, PUF60, TXN, TAF6, CACTIN, USP36, LSM8, RABGGTA, SDHD, PSMD4, NOL6, MRPS11, DNAJC17, DHX33, RPL5, SNAPC2, ELP3, MAK16,
TIMM10, CTCF, LTO1, TEN1, CLTC, ZMAT5, SMC4, HNRNPH1, RPL3, ZBTB11, SMC2, SMN2, ANAPC2, SNW1, NDC80, POLR3B, PPP1R15B, HINFP, VPS41, PHB2, RPL32, PMPCA, RPA1, RPL7, SSRP1,
QARS1, LYRM4, RPS15A, MED17, PSMA7, RPP30, CIAO2B, MED6, BYSL, VHL, PSMA5, NOP56, ETF1, RABIF, YJU2, TAF8, PRPF38A, HEMK2, ANAPC11, IARS2, RPL27A, SEC13, WBP11, CHERP, ALG11,
DNAAF10, DHX8, ARL2, CRNKL1, DHX15, CHORDC1, ANAPC4, SNRNP27, EMC3, H2BC11, UBTF, SNRNP25, SNRPF, IMP3, XRN2, TRAPPC1, TUBB, RRP12, SRP14, ATP2A2, CIAO3, U2AF1, SAP30BP, ARIH1, NUP85,
NEDD8, XPO1, NOP10, TKT, CIAO1, TRNT1, MRPL33, RPL15, MRPL53, HARS2, RPS18, IMP4, KIF23, RPL17, UBL5, CTDP1, OIP5, HNRNPC, SNU13, RACGAP1, CPSF2, NOC3L, UTP20, URI1, SASS6,
ELP6, ACTB, EEF1G, KARS1, NMT1, NACA, WDR77, MAT2A, MRPL39, FNTB, MVD, GRPEL1, MRPL43, MRPL38, SDE2, SAP18, PDRG1, ACO2, CDK11A, ALDOA, CTPS1, GMPS, PSMC5, SNRNP70, USP5,
POLR2C, RPL27, UMPS, HSPD1, NOP2, PTPN23, NAA15, TBCC, SLC7A6OS, RCC1, SON, CHD4, WNK1, CSNK2B, PPP4C, TFRC, FCF1, RPS3, NUF2, EIF2B2, HAUS5, PDAP1, TUT1, RABGGTB, ISCU,
RPP14, CHMP5, RPL13, POLR1F, PSMD6, RPAP1, EFTUD2, NUP133, PSMG1, EIF3CL, EIF3M, CYCS, KANSL3, PRIM1, GTF2A2, WDR55, CEP43, NOP9, SF3B2, BUD23, SMARCB1, HYOU1, CCT2, MRPL18, POLR2E,
CSTF1, RNGTT, EIF1AD, COG3, PPP1R2, AK6, ENO1, RPL31, GRB2, HEATR1, COX7C, SEPHS2, RAD9A, PSMG3, ORC6, IARS1, NCBP1, THOC7, HNRNPA2B1, POLR1E, GSPT1, CDC6, TTI2, EEF1A1, AURKB,
COPS3, SEC61A1, LRPPRC, ECT2, TYMS, WDR74, PSMD13, GINS3, XPO5, SNRPC, ATP6V1G1, SMC3, EIF5, RRS1, WDR5, PSMA4, HDAC3, MSTO1, COX17, SLC39A7, ZNF407, RNMT, RPL35, BUB1B, BORA,
POLE, TBCA, PDCD2, MNAT1, PRPF3, UBA3, TIMM17A, PRC1, RPL37A, BRIX1, PMF1, NMD3, MRPL23, PRPF6, NOL9, XRCC3, RPS28, MRPL16, MRPL32, ELL, SNAP23, SEH1L, PNPT1, RARS2, TONSL,
ATP5ME, EP400, CLP1, PFDN6, BMS1, RPS27A, STRAP, NDUFB6, PYROXD1, EPRS1, EXOSC3, GARS1, MVK, CWC22, CENPK, MTOR, HIRA, GGPS1, CAPZB, TIMM13, H2BC13, RPRD1B, FECH, POP7, KRR1,
EXOSC10, CARS1, DDX54, ACTL6A, EBNA1BP2, PTPA, MRPL4, PABPC1, CHMP2A, RAD51D, EIF3I, LSM7, RRN3, NIFK, MRPL49, MTPAP, NAPA, PSMD1, DHDDS, AFG2A, RFT1, PSMB2, POLR2G, NUP205, TPX2,
PPA1, CDC37, WDR46, CDC40, NVL, MRPS6, PRMT1, NXF1, RPIA, DDX47, CHCHD1, PSMC6, TRAPPC4, CDCA5, NDUFAF8, KRI1, COPE, AARS2, ERBB2, ZNF830, PGS1, ST20-MTHFS, NOC4L, AHCY, TEX10,
ATR, UQCRC1, NAA50, RPS17, GTF2B, DDX55, TTC27, PPAT, RPAP2, TMED7, MED26, RPS25, CCNA2, INCENP, HSPA5, SPC25, USPL1, DCTN6, RPL18A, MRPL17, KATNB1, ARGLU1, GNB1L, NUP93, MRTO4,
CDT1, DDX10, PRPF40A, TFAM, TRPM7, PTPMT1, TNPO3, CCDC86, TANGO6, SRP54, DIS3, WARS1, VIRMA, TPI1, RANGAP1, PRKRA, ALG14, EIF4A3, CHAF1A, DBF4, MPHOSPH10, POLR2F, FBXO5, RPF1, HNRNPM,
CENATAC, CCT8, CMPK1, GTPBP4, EIF2B4, RPA3, POLR1H, NLE1, ACIN1, CCNH, RBM14, NAT10, UBE2I, SNRPD3, SLC2A1, PKMYT1, EIF3H, PMM2, VPS33A, NDUFB4, KCMF1, EIF5A, FOXD4, MIPEP, MCM3,
RAE1, SCFD1, ACTR2, UBA2, PPP6C, EIF3F, NOTCH2NLA, FMC1-LUC7L2, DNAJC11, RBM28, POLD1, MED9, GPS1, FDXR, SMNDC1, UTP3, MMS19, WDR12, RIOK1, METTL16, SMG5, HJURP, POLR3F, CFL1, PI4KA,
AURKA, PABPN1, NRDE2, SUPV3L1, FDFT1, CENPH, CENPN, BRD4, MRPL12, CTNNBL1, DMAP1, MRPS24, RPS12, MCM4, IK, INTS4, SRSF1, CDK9, SARS2, VARS1, NELFA, PSMC2, TXNRD1, RPN1, GRWD1,
MRPL27, TARDBP, LSM4, THOC1, PPAN, PPP4R2, CSE1L, ESF1, RRP15, NCAPG2, SNRPG, MED22, SPCS3, TTF2, MRPL14, MFAP1, FAM86B1, MRGBP, HAUS4, SENP6, CNIH4, AP2S1, TAF10, INTS7, POLD2,
TELO2, SNRNP35, PAM16, CPSF3, H2BC14, RTCB, NR2C2AP, NSF, RPL23A, NUP88, ARCN1, GINS4, HMGCS1, CMTR1, ZBTB35, MED4, VPS13D, DARS1, BCLAF1, RBBP4, RPS3A, RBBP6, BRF1, HYPK, DDX42,
ILF2, POLR2K, LSG1, GGTLC2, EIF3D, ANKRD20A2P, PKM, CTU2, PPP1R10, ECD, WDHD1, RPL26, ANKRD49, FDPS, PTCD3, TARS2, NDUFB10, NDUFA6, SOD2, EARS2, SDHB, EWSR1, SART1, HUS1, DHFR,
MOCS3, MED19, CHCHD4, PCID2, RPN2, RBBP5, ORC1, INTS1, ACTR8, DR1, PPIH, SLU7, RPL6, DOHH, MRPL41, LARS2, TERF2, MRPL15, RBM42, POLR3C, NFYC, MRPS12, CYC1, METTL1, POLR3D,
IMPDH2, UBR5, DYNC1H1, KIN, METTL17, TUBG1, RPSA, MIS18BP1, TTI1, VPS18, PSMD11, CUL1, TPT1, GLRX5, PMVK, TMX2, RTTN, NDUFS5, COQ4, SNIP1, ISY1, BANF1, SEPSECS, TIMM23, UBE2N,
RBM19, PES1, NOP14, DPH6, ACTG1, CCNL1, SGF29, CXXC1, ATP5F1B, TOPBP1, GTF2E1, EXOSC5, WDR3, POP1, XRCC2, MCM2, CIAPIN1, SRP72, UBE2L3, POLR2H, TRAPPC3, PARS2, LSM3, HNRNPL, IPO7,
RAD51, CDIPT, IPO9, SMG1, PPP1R12A, EXOSC2, ATP5F1D, TRAPPC5, MED18, RAD17, POLR1B, H2BC4, RGPD6, NCAPD2, ATP5F1E, C1QBP, GPI, PLA2G10, ESS2, PPIL4, RPS2, NHLRC2, MRPS7, NKAPD1, ILF3,
GEMIN6, RRP1, TAF5, AKIRIN2, DYNC1I2, PAICS, MRPS5, RAB10, FIP1L1, URM1, MAGOH, LSM6, SEM1, COPS4, FXN, YJU2B, CSTF3, SUGT1, DDOST, SYMPK, ACTR10, SPOUT1, PET117, RPS14, NUBP1,
PRPF4, ATIC, UQCRC2, VPS51, MRPS14, NUP153, POP4, NDOR1, SETDB1, PSMD12, CDC42, ALG1, EMC7, UPF2, COX5B, NHP2, DDX23, CUL2, NUDC, UPF1, COQ2, ZNG1B, RCL1, UAP1, FEN1,
PRELID3B, ACTR1A, NOB1, RBM17, CWF19L2, MCMBP, CKAP5, WDR4, TAF1D, MRPS21, SYF2, ABHD11, NME6, AFG3L2, HAUS6, TICRR, NUTF2, RPS7, UTP18, METTL14, COPS8, TSLIG3B, MRPL54, ANAPC1, TBL3,
DCTN3, DHODH, SEC63, UTP23, HARS1, UFM1, CDK6, PSMG2, TIMM22, UFD1, ACTR6, KDM2A, RBBP8, STIL, ABCE1, PPP1CB, GMPPB, H2AZ1, GNL2, TMA16, NOL7, PLK4, H2AC20, RPS23, MRPL34,
POLE3, NAE1, KAT5, MICOS10, RPL36, TOE1, SERBP1, FARS2, DHX16, GTF3C6, TMEM258, KAT8, PSMC3, TSC22D2, ADAT3, DDX20, MRPS16, RPAP3, MST1, TUBA1B, NBPF11, MRPS34, SMG6, YEATS4, DDX24,
ATP5MF, MED23, NCAPH2, BCS1L, SNRNP40, RBX1, SNRPB2, DNAJC8, H2BC6, NSA2, TFB2M, WTAP, H3C13, CCT7, RPL38, GTF2E2, TP53RK, ATP5F1A, EXOSC4, TOMM20, PWP1, ZNF574, TTK, BCAS2, ZBTB17,
NRF1, GTF2H1, RPL34, MCM6, CCT6A, SCO1, RPS5, SNF8, EMC4, TOP3A, ELP2, AURKAIP1, RPLP1, CCDC59, COX11, WDR24, TWNK, GTF2A1, SRP19, UQCRH, AAMP, ADAT2, FIS1, SURF6, CPSF6,
CAP1, SPATA31A6, MRPS22, MOG, UBAP1, SRRM1, U2SURP, MRPS31, RFC5, MRPS18B, SEC61G, CHMP7, NPEPPS, POTEG, HGS, PPP2CA, UROD, NFRKB, POLG, RBM48, PPA2, DDX18, LAMTOR3, PREB, SART3,
KDM8, VMA12, MLST8, MRPS27, TBCD, RRP7A, RCC1L, PSMB7, CARS2, MBTPS1, TAF7, SGO1, GSTT2B, GET3, DDX51, BUD13, TSG101, GEMIN7, EEF2KMT, STX5, C9orf78, RIOK2, TIPRL, COPZ1, FDX1,
MRPL37, PFN1, MRE11, TIMM44, MRPS25, ERCC2, TRMT5, MCM3AP, TFIP11, DCTN5, TGS1, NOC2L, PNN, PPIL1, THG1L, SBNO1, YME1L1, PPP2R3C, TPR, KLC2, PNKP, CFAP410, KLF5, FPGS, DDX11,
GBF1, H3-3B, CPOX, TAF1B, TRAIP, PDCD6IP, CCAR1, ZNF207, PAF1, LAMTOR2, GEMIN4, GET1, ANAPC13, ABCF1, MRPL13, HMGCR, MIOS, EXOSC1, CNOT1, BANP, COASY, MED28, MRPL35, ANAPC15, ZNF492,
IPO11, EMC1, ZFC3H1, POLRMT, TUBGCP5, ERAL1, DARS2, TSEN2, CDC73, ARFRP1, GTF3C1, PPP1R7, MAX, SRSF10, MRPS10, VMP1, MRPS18A, ICMT, SUPT16H, TUBGCP4, RPP38, UBA5, EIF2B1, DHX9, NUDT4,
RPF2, SETD1A, TUBGCP3, TTC1, CEP131, GTF2H2C, EPOP, SFSWAP, PRKRIP1, DOLK, 729574, SLC4A7, OST4, SLC25A3, TIMM9, DIMT1, SNUPN, MAPK14, SMARCE1, NDC1, NDUFS8, DHX36, SPCS2, MRPL55, GFPT1,
PFDN1, TUBE1, UTP11, POLA2, LTV1, THOC5, CRLS1, RSL1D1, NRBP1, ATP6V1E1, SACM1L, TP63, ICE1, MED29, ZNF676, ANKRD11, SNRNP48, TRAPPC8, NBAS, DSN1, NAA20, MRPL44, RPUSD3, H2AX, ELAC2,
LARP1, HLA-C, PSME1, PPP1R11, GFER, DRAP1, OSTC, SPDL1, RANBP2, MRPL46, XRN1, COX18, THOC3, NDUFA11, NPIPA1, AP2M1, TEDC2, SLC25A26, OR4F4, BOP1, NPAT, HECTD1, MRPS35, H2AC4, NDUFA2,
MTERF4, MRPL3, RBAK-RBAKDN, SIN3A, NUBP2, SLC39A10, ATL2, RAB6A, PRDM10, RPS15, PSMB1, PGAM1, BDP1, NOLC1, NDUFAF7, AASDHPPT, CYB5B, REXO2, CLSPN, WWTR1, MZT1, NDUFC2, QRSL1, NOP53, INTS5,
UQCRQ, EIF4E, SRPRB, HSPE1-MOB4, GOLGA8K, IPO13, HSPA14, FGF10, ANLN, TTC4, PLRG1, MYBL2, SNAPC4, COX6C, NPLOC4, PSMC4, ING3, COX5A, CLASRP, POLG2, CEBPZ, NDUFS1, LENG8, DCTN2, USP7,
TRAPPC11, EEF1B2, SPTSSA, CAD, CTR9, RINT1, RNF168, NDUFA8, GTF2H4, LIAS, MEAF6, COG2, YTHDC1, UQCRB, SRCAP, ZNF217, PSMD8, TADA2A, HNRNPU, IFITM3, TIMCC, AHCTF1, MYBBP1A, TOP1, LSM11,
MTG2, TERF1, BARD1, ZNHIT3, NASP, SLC7A1, NUCLEOLIN, GOLGA6L1, SDHAF2, DDX5, MIS12, PGP, PRORP, GTF3C3, PTDSS1, RPTOR, WARS2, TXNDC17, RNPS1, ZNHIT6, ERBB3, SLBP, PTBP1, HAUS8, RHOA,
VPS45, METTL3, TUBGCP6, ZNF816-ZNF321P, TSEN54, TIMMDC1, ZCRB1, PHF12, RTRAF, MMACHC, COG4, FTSJ3, NBPF3, EXOSC7, TDP2, SLC1A2, TBC1D3B, HMBS, OTOP1, ALG1L1P, DDX27, DDX52, RNASEH2C, PHAX, PPRC1,
ATP5PB, MRPL20, GCN1, RNF4, ZMYND8, MRPL36, ZNF442, EIF2B5, USP37, GET4, ADAR, PSMD2, ARGFX, COA5, PTCD1, MEN1, SLC35B1, INTS6, HAUS3, RAD51C, C1D, VPS28, EED, ABT1, NAMPT,
KMT2A, TICAM2, NUP107, WDR83, REV3L, TFB1M, CDK12, INTS14, NUP98, LRRC37B, NPB, DPY30, TADA3, H4C12, LAMTOR4, GART, MRM2, MIEN1, KRABD5, SDHC, STN1, COPS2, YAE1, NOL12, ILK,
TIMM29, MEPCE, MED10, TIPIN, USP8, POT1, PPIL2, CEP192, PDS5A, XRCC5, SKIC8, GNPNAT1, STON1-GTF2A1L, COX4I1, POLR1G, DENR, NUP62, UXS1, RAC1, METTL23, CCNK, RPL41, SDHA, SUGP1, SKIC3,
EIF4G2, H2AC13, NAA25, RBMXL1, TFAP4, MTRNR2L8, JAZF1, NSUN4, TRIT1, EPN3, MRPL48, NUP214, SLC14A2, FAM25G, LCE1C, NDUFS3, SRP68, TCOF1, CFD, GLMN, OR4N2, ADSS2, STIMATE-MUSTN1, PRAMEF6, MRPL19,
USP17L5, ZNF253, ZNF236, C19orf53, ATP5PO, PTPN11, FOXL2, SDAD1, MED25, CMIP, TLN1, CHKA, YBX1, VEZT, GAR1, LIMS1, DAP3, GLRX3, VPS29, TRMT61A, ATP5F1C, SUPT4H1, BCAR1, PDHX, TNPO1,
ITGB1, KANSL2, COA6, ATP6V1D, PFAS, DOLPP1, BRCA2, GFM1, ATRIP, ARL4D, TOMM70, AHCYL1, AQP7, WDR25, GNL3, SLC3A2, NUP54, NAPG, MAU2, RBFA, ATP6V1H, RBSN, DDX1, PIK3C3, RPL7L1,
NOM1, NDUFAF4, MRPL45, RPS27, GATB, PSTK, CCDC85B, TNNT2, DNAJA3, MTG1, DDX59, ATP6V1C1, MRPS26, WDR70, KDSR, BRAT1, KIF14, GALP, ACACA, SKIC2, YY1, SETD2, PRODH, MED7, NAF1,
ATXN7L3, ZNF254, KXD1, GRSF1, DPH5, DPPA5, EIF1, SDHAF1, EXOC5, GABPA, ASF1B, NELFE, AGAP6, SF3B6, TAF2, PDCD7, OR1E2, UTP25, BAP1, ARF1, RPL28, EXOC1, PDCD5, MRPL47, DERL2,
CDK2, MRPS9, PGM3, TSFM, COXFA4, GTF3C5, CCT5, CCNB1, DNLZ, NAA35, ORC5, MED24, THAP11, E2F6, METAP2, HSCB, HEXIM1, NIPBL, PTAR1, RNF8, ELOA3BP, NOL8, DDX21, TUBA1C, BRD8,
PC, SRRT, DRG1, NUP155, ZWINT, TSPYL5, APC, CENPX, GTF2H2, NUBPL, MYO18A, CCP110, ISG20L2, CFDP1, KRTAP5-7, CHTOP, URB2, H2BC10, SAMM50, TRMT10C, TFDP1, PCNT, ZC3H8, RPS19BP1, H3-3A,
TAF6L, OGDH, H2BC15, NDUFB7, FARSA, ZW10, NDUFAB1, ESPN, AMD1, HAPSTR1, INTS13, NSMCE1, HIKESHI, INTS15, MRPS18C, UQCC2, C1QTNF4, HOXD13, YPEL1, RPL17-C18orf32, GTF2F1, UFL1, RUMY2, TMEM242, PRRC2A,
HAT1, MECR, KRTAP4-2, POLR3E, ZC3H18, SLC25A10, KIF18A, CYP2A13, SUMO2, EPC2, CFAP20, H2AC18, NGDN, NDUFA9, MRPL28, YEATS2, PDE4DIP, XYLT2, SLC35B2, TOR2A, NFYB, PSD4, CHCHD2, IFT70A, SEC16A,
TEFM, ABCG1, NDUFAF3, NELFCD, SMARCA4, PEX11B, AATF, SRRM2, H2BC18, VARS2, MRPL24, PI4KB, ANAPC5, ARF4, CENPT, NUP35, E4F1, RTF2, NFU1, KEAP1, ALYREF, DLST, IFITM2, TXNL4B, CCDC174,
RMND5A, NCAPH, GTF2F2, PPARGC1B, ZRANB2, EIF4G1, TSEN34, HS6ST1, FBLIM1, PARN, ATF4, FASN, NDUFS2, OR11H1, TBP, DNTTIP2, RIF1, PPP1CA, MCL1, MTRF1L, MRPL2, GJA3, UBA52, CNN2, OR7A10,
LCMT1, TEDC1, INTS8, LIG3, TBCE, PPIE, COX10, ZNF629, INS, BIRC6, ICE2, DDX28, KIF2C, MRPS28, DICER1, KRAS, NPIPA5, GCSH, GOSR2, SP1, VPS35, CD2BP2, DMAC1, EXOC4, CENPP,
PPIA, MTRNR2L1, IREB2, HNRNPCL1, FBXL12, CNOT9, RARS1, FJX1, ORC3, SRSF6, AQR, FNBP4, SINHCAF, SKP1, GTPBP10, DYNLL1, RRP9, CAB39, EIF3L, GMNN, KLHL11, EFL1, BUB1, MRPL40, EAF1,
STRIP1, PPME1, ZNF763, FAAP20, JMJD6, SNRPA, FASTKD5, RSAD1, MED16, SLC16A1, NAA30, TAF1A, TRA2B, CWC25, RAB4A, NSD1, MRPL51, MED15, PRPF39, ANKRD18A, RNF40, EEFSEC, GTF3C2, PITRM1, COMMD9,
KANSL1, ATP5PF, THAP12, SREK1, ZNF593, NDUFA3, CDK8, WAC, RNF20, STRN, MTHFD1, NUMA1, GTF3C4, EXOC3, BSG, ERCC3, ATP5MG, TADA2B, SAP130, H4C13, UBC, SQLE, SLC25A1, C3orf38, PAGR1,
OR4S1, RTEL1, RPL29, SCD, MALSU1, CLUH, RNASEH1, NFKBIE, ZNG1C, CHTF8, PRCC, PTK2, TEKT4, INTS12, YPEL5, MRPL50, BNIP1, PDSS2, ZNF284, RMND1, STX18, RRP36, ABCB10, ZNF559, GLE1,
SNAP29, ADRM1, MRPS30, ODR4, DCLRE1B, INTS10, MT2A, COX15, STAT5A, RMI1, VPS53, KIFC2, NDUFAF1, OR5K2, MRPS2, RBM4, TMEM127, MRPS17, ANKRD36, ACTR5, RIC1, CLPB, DPH2, RTF1, TESK1,
CXCL14, ZNF692, UCHL5, MFN2, KRTAP10-9, LINC03124, COG1, SUZ12, NUP160, LPA, NMNAT1, GGT1, GON4L, CYB5R4, UBE2O, NDUFC1, CLK2, EIF3J, RNASEH2A, CPAMD8, WHAMM, FOXRED1, GRHL2, CASC3, SRP9,
ZNG1E, MDH2, PIK3R4, EMC2, DNAJB6, DHX35, SPTLC1, NUFIP1, SRPRA, NARS2, MRPL1, NDUFV2, MIMS1, RBM15, POU5F1B, LINC02875, SYT5, PIK3CA, NDUFB8, RFK, SLC25A19, MIB1, MYO1H, KHSRP, ATAD3A,
ISCA1, SSBP1, RPUSD4, NOMO3, EXT1, SMC5, FBXO47, ZFP69B, KRTAP21-1, CYP4F11, COX19, AMBRA1, MRPL9, KCNJ12, MAD2L1, DGKZ, CEBPB, ALG12, SERINC4, HSPA1A, DNAJA1, CTBP2, ESRRA, CCNC, KCNC4,
ORC4, CEP97, EXOSC9, RHOQ, RFC1, CSNK1A1, SSB, FAM219A, PPY, LPAR2, TECR, CNOT2, BCAN, HMGN2, BRIP1, ARMC6, EDC4, KRTAP4-7, EIF5B, STX4, GAK, OR2T5, DDX19A, DRD5, SETD5,
RTKN, NAGLU, LRRC37A3, PGLS, RREB1, IRX3, VPS37A, LSM10, RRAGA, ADAM11, GOLGA6A, PSMC1, HSF1, CUL3, KNL1, TRIM49C, NSMCE3, RPS21, ERCC4, LTB4R, ARID1A, CHD8, BRCA1, WDR83OS, MRM3,
INTS2, OLFML3, DHRS7B, KCNK4, SLC4A5, ZSCAN20, WBP1, PDE12, H2AC8, MRPL58, RAD1, E2F4, CCDC30, SOS1, TMEM121B, OSBP, ARPC4, SKP2, SSBP3, NOS1AP, PPCDC, EXOC7, PNKD, METAP1, AGAP5,
DDX46, DDX6, LIN52, MTERF3, PIGH, CIT, IPO5, SGPP1, ARRB1, OXSM, ZC3H4, NOL11, TLCD1, SDC1, PUM1, ZNF687, COQ5, FNTA, PRPF18, LIN54, ZCCHC9, CYS1, RNASEK, BHLHA15, CD44,
FANCI, OR2T3, FOXD4L6, POLR2M, RNF41, PPM1E, FAF2, H2BC3, NDUFA10, DNAJC13, MAP3K11, FAM133B, LIPT1, DHX29, NUDCD3, ELP4, COQ6, PGBDF, ARHGEF7, WBP4, ACLY, HOXD11, ARID2, UBE2Z, CWC27,
EXOC2, CGB5, SCYL1, PEX26, DLD, EXT2, VPS37C, RPL30, PSAT1, PLGLB2, AGO1, CCDC144NL, DNAJB1, CCDC144A, PFDN5, HRAS, IMMT, OR10H1, NAV1, TMEM167A, CEP85, UNC45A, NDUFAF5, ALG8, SLC7A8,
COX16, SUB1, COG8, KRTAP19-3, MED20, PNO1, LSM5, TUBD1, FZR1, CS, SIGLEC14, MEX3A, ALAD, COQ7, CSH2, LARS1, PPAN-P2RY11, DPY19L2, GATC, FANCF, CDCA3, CDKN2AIP, GPHRA, CKAP2L, HMGA1,
BARHL2, POLE4, GTF2H3, GPATCH1, ARFGEF1, RIMBP3, TTYH2, DNAAF5, PALB2, NEK1, CRIPT, UBE3D, BTF3, RBM23

Screen: Cell-essential genes in HARA
To identify gene hits at an FDR < 0.05, ORCS estimated FDRs for the CERES Avana dataset using customized gold-standard positive and negative sets of genes. The custom positive set included genes essential in at least 90% of cell lines in both the CERES Avana dataset (PMID:29083409) and the 10 lines included in Bertomeu et al. (PMID:29038160). The custom negative set included genes essential in zero cell lines from one of the two datasets and in <=10% of the other dataset.
Cells: HARA (Lung Squamous Cell Carcinoma Cell Line)
Setup: Timecourse, 21 Days
Phenotype: cell proliferation
